Set: Chloro-L-alanine
Species: Homo sapiens
Database: Harmonizome dataset DeepCoverMOA Drug Mechanisms of Action
Link: https://pubchem.ncbi.nlm.nih.gov/compound/439772
Set type: drug perturbation
Association: gene-small molecule associations by differential expression of gene following small molecule perturbation
Measurement: protein expression by mass spectrometry

High expression (99):
ZFP37 KLHL23 ELK3 TSC22D1 POLR1H ATXN7L3 RNF113A CCAR2 POLH FLII TCHP CBARP LATS2 PSEN1 FGFR2 MCOLN3 MALRD1 CTDSPL MCF2L MT-CO1 KCTD2 PUM2 PLEKHG6 SLC12A8 SEC61A2
SHFL RGL2 HNRNPC HKDC1 PARPBP CADPS2 TNFRSF1A CD58 ZC3H12C HTD2 ADCY6 EXT1 BRMS1 CCDC66 MAN1A2 LIPA HAUS2 ATE1 PROSER1 MOCS1 NTAQ1 ZNF92 CPNE5 RBM41 TMEM248
ZNF777 SYK PLEKHG3 SELENOF DPY19L2 MARCHF6 SRD5A3 CCDC150 TIAM2 ELK1 RAB40C PRAME NDRG2 C15orf61 ICA1L PIP5K1A CDC34 WWC3 MOCS2 TSPAN15 SYNE1 YIPF1 KAZN FEM1A H3-3A
SUPT4H1 SCNN1A ZNF121 TATDN3 DUSP5 CYP4F22 ZNF544 EPC2 TMEM184C CAPZB ZNF669 FLCN ETNK2 H2BC26 HMGN4 CCSER1 IFI35 IFRD1 OSGEPL1 HSPA1L ADGRV1 CBR3 LRRK2 PIGX

Low expression (100):
- AZGP1 (alpha-2-glycoprotein 1, zinc-binding)
- DNPH1 (2'-deoxynucleoside 5'-phosphate N-hydrolase 1)
- ARHGAP22 (Rho GTPase activating protein 22)
- ALG13 (ALG13 UDP-N-acetylglucosaminyltransferase subunit)
- ETV6 (ETS variant transcription factor 6)
- PPP1R11 (protein phosphatase 1 regulatory inhibitor subunit 11)
- REV3L (REV3 like, DNA directed polymerase zeta catalytic subunit)
- HBB (hemoglobin subunit beta)
- KDM6B (lysine demethylase 6B)
- WNT10B (Wnt family member 10B)
- ZNF428 (zinc finger protein 428)
- DGKE (diacylglycerol kinase epsilon)
- CNTRL (centriolin)
- KMT2B (lysine methyltransferase 2B)
- ITPRIPL1 (ITPRIP like 1)
- S100A14 (S100 calcium binding protein A14)
- PDE4A (phosphodiesterase 4A)
- CEP57 (centrosomal protein 57)
- ZBTB49 (zinc finger and BTB domain containing 49)
- CCDC9 (coiled-coil domain containing 9)
- ARNT2 (aryl hydrocarbon receptor nuclear translocator 2)
- CNBP (CCHC-type zinc finger nucleic acid binding protein)
- ARHGAP44 (Rho GTPase activating protein 44)
- AGAP2 (ArfGAP with GTPase domain, ankyrin repeat and PH domain 2)
- IRAK2 (interleukin 1 receptor associated kinase 2)
- FBXL2 (F-box and leucine rich repeat protein 2)
- F8A1 (coagulation factor VIII associated 1)
- UHMK1 (U2AF homology motif kinase 1)
- SET (SET nuclear proto-oncogene)
- C12orf60 (chromosome 12 open reading frame 60)
- ALDH1A1 (aldehyde dehydrogenase 1 family member A1)
- FIG4 (FIG4 phosphoinositide 5-phosphatase)
- MAGEA6 (MAGE family member A6)
- RAC3 (Rac family small GTPase 3)
- CPEB3 (cytoplasmic polyadenylation element binding protein 3)
- DHRS13 (dehydrogenase/reductase 13)
- FKBPL (FKBP prolyl isomerase like)
- CLIC6 (CLIC family member 6)
- ENO1 (enolase 1)
- WIPI1 (WD repeat domain, phosphoinositide interacting 1)
- JPT1 (Jupiter microtubule associated homolog 1)
- INHBA (inhibin subunit beta A)
- ATP5PF (ATP synthase peripheral stalk subunit F6)
- SPEG (striated muscle enriched protein kinase)
- MT1F (metallothionein 1F)
- PTBP1 (polypyrimidine tract binding protein 1)
- ENKD1 (enkurin domain containing 1)
- HDAC11 (histone deacetylase 11)
- BIN1 (bridging integrator 1)
- EWSR1 (EWS RNA binding protein 1)
- SLX4 (SLX4 structure-specific endonuclease subunit)
- IGFN1 (immunoglobulin like and fibronectin type III domain containing 1)
- COL14A1 (collagen type XIV alpha 1 chain)
- NAT9 (N-acetyltransferase 9)
- CD82 (CD82 molecule)
- SFI1 (SFI1 centrin binding protein)
- DENND5A (DENN domain containing 5A)
- SBSN (suprabasin)
- FCHO1 (FCH and mu domain containing endocytic adaptor 1)
- STING1 (stimulator of interferon response cGAMP interactor 1)
- TJAP1 (tight junction associated protein 1)
- IQCE (IQ motif containing E)
- B2M (beta-2-microglobulin)
- EIF3C (eukaryotic translation initiation factor 3 subunit C)
- PML (PML nuclear body scaffold)
- INO80D (INO80 complex subunit D)
- PHLDB3 (pleckstrin homology like domain family B member 3)
- CRTC3 (CREB regulated transcription coactivator 3)
- SERPINE1 (serpin family E member 1)
- RNF181 (ring finger protein 181)
- ZNF362 (zinc finger protein 362)
- RFX3 (regulatory factor X3)
- ING2 (inhibitor of growth family member 2)
- CDCA3 (cell division cycle associated 3)
- PPT2 (palmitoyl-protein thioesterase 2)
- NCBP2AS2 (NCBP2 antisense 2 (head to head))
- RNF170 (ring finger protein 170)
- TMEM63A (transmembrane protein 63A)
- MROH6 (maestro heat like repeat family member 6)
- SELENOM (selenoprotein M)
- TMEM200A (transmembrane protein 200A)
- SLC38A12 (solute carrier family 38 member 12)
- TTC9C (tetratricopeptide repeat domain 9C)
- TRAPPC6B (trafficking protein particle complex subunit 6B)
- YBEY (ybeY metalloendoribonuclease)
- KIZ (kizuna centrosomal protein)
- EPB41 (erythrocyte membrane protein band 4.1)
- LAMC2 (laminin subunit gamma 2)
- DLG1 (discs large MAGUK scaffold protein 1)
- COPRS (coordinator of PRMT5 and differentiation stimulator)
- CDA (cytidine deaminase)
- ANKRD16 (ankyrin repeat domain 16)
- CNST (consortin, connexin sorting protein)
- UBE2W (ubiquitin conjugating enzyme E2 W)
- PARP16 (poly(ADP-ribose) polymerase family member 16)
- APOBEC3G (apolipoprotein B mRNA editing enzyme catalytic subunit 3G)
- CKS1B (CDC28 protein kinase regulatory subunit 1B)
- MICAL2 (microtubule associated monooxygenase, calponin and LIM domain containing 2)
- FANCM (FA complementation group M)
- INSR (insulin receptor)
